Organism: Homo sapiens
Source: Enrichr library LINCS L1000 Chem Pert
Set type: genes differentially expressed after treatment with a drug or compound
Resource: https://clue.io/

Up-regulated or higher (32):
BTF3P11 ALDH18A1 ADIPOR1 OGT IL17RC CLCNKB SYNRG GPATCH8 KAZALD1 PTMA LIMCH1 TADA3 MAP2K2 ITPK1 FUT1 IL16 LHCGR CEP76 POU4F2 KCND3 ABCA1 IMPG1 IDUA IFT122 TANK
TAFAZZIN PRPF18 MTMR7 ERBB3 DPF2 CRELD2 TAPBPL

Down-regulated or lower (70):
- TWF2 (twinfilin actin binding protein 2)
- ASMTL (acetylserotonin O-methyltransferase like)
- ARPC4 (actin related protein 2/3 complex subunit 4)
- API5 (apoptosis inhibitor 5)
- GRIA1 (glutamate ionotropic receptor AMPA type subunit 1)
- APRT (adenine phosphoribosyltransferase)
- BBIP1 (BBSome interacting protein 1)
- RENBP (renin binding protein)
- SUGCT (succinyl-CoA:glutarate-CoA transferase)
- ATP5MJ (ATP synthase membrane subunit j)
- HSPH1 (heat shock protein family H (Hsp110) member 1)
- PSMD9 (proteasome 26S subunit, non-ATPase 9)
- ICMT (isoprenylcysteine carboxyl methyltransferase)
- GTF2E2 (general transcription factor IIE subunit 2)
- EEF1D (eukaryotic translation elongation factor 1 delta)
- EDEM2 (ER degradation enhancing alpha-mannosidase like protein 2)
- CCL18 (C-C motif chemokine ligand 18)
- EIF5A (eukaryotic translation initiation factor 5A)
- CLTA (clathrin light chain A)
- CLEC7A (C-type lectin domain containing 7A)
- VAMP4 (vesicle associated membrane protein 4)
- CIZ1 (CDKN1A interacting zinc finger protein 1)
- ZWILCH (zwilch kinetochore protein)
- HEMK1 (HemK methyltransferase 1, mitochondrial release factors N(5)-glutamine)
- QTGAL (queuosine-tRNA galactosyltransferase)
- ARFIP1 (ARF interacting protein 1)
- CPS1-IT1 (CPS1 intronic transcript 1)
- AP3D1 (adaptor related protein complex 3 subunit delta 1)
- C1orf115 (chromosome 1 open reading frame 115)
- EPCAM (epithelial cell adhesion molecule)
- STAT5B (signal transducer and activator of transcription 5B)
- AICDA (activation induced cytidine deaminase)
- ASAP3 (ArfGAP with SH3 domain, ankyrin repeat and PH domain 3)
- CFAP68 (cilia and flagella associated protein 68)
- UBE3B (ubiquitin protein ligase E3B)
- ARHGEF18 (Rho/Rac guanine nucleotide exchange factor 18)
- BRD3 (bromodomain containing 3)
- ESRRA (estrogen related receptor alpha)
- ATF4 (activating transcription factor 4)
- CPOX (coproporphyrinogen oxidase)
- ZSCAN2 (zinc finger and SCAN domain containing 2)
- ACSBG1 (acyl-CoA synthetase bubblegum family member 1)
- ASS1 (argininosuccinate synthase 1)
- FBXL6 (F-box and leucine rich repeat protein 6)
- ARHGAP33 (Rho GTPase activating protein 33)
- ADH5 (alcohol dehydrogenase 5 (class III), chi polypeptide)
- BLOC1S1 (biogenesis of lysosomal organelles complex 1 subunit 1)
- BLVRB (biliverdin reductase B)
- GPR18 (G protein-coupled receptor 18)
- PWP1 (PWP1 homolog, endonuclein)
- HBB (hemoglobin subunit beta)
- CCDC40 (coiled-coil domain 40 molecular ruler complex subunit)
- RALBP1 (ralA binding protein 1)
- CUL5 (cullin 5)
- FUT3 (fucosyltransferase 3 (Lewis blood group))
- CDC14A (cell division cycle 14A)
- AHCYL1 (adenosylhomocysteinase like 1)
- INF2 (inverted formin 2)
- CUL4B (cullin 4B)
- CASK (calcium/calmodulin dependent serine protein kinase)
- CACNG4 (calcium voltage-gated channel auxiliary subunit gamma 4)
- EGFR (epidermal growth factor receptor)
- ZSCAN18 (zinc finger and SCAN domain containing 18)
- ETHE1 (ETHE1 persulfide dioxygenase)
- CFHR2 (complement factor H related 2)
- ACVR2A (activin A receptor type 2A)
- SMNDC1 (survival motor neuron domain containing 1)
- HTT (huntingtin)
- BBLN (bublin coiled coil protein)
- CHD4 (chromodomain helicase DNA binding protein 4)

Set: CPC006 HA1E 6H-methylene blue-10.0
